# YDJC

Organism: Homo sapiens
Source: Harmonizome dataset LINCS L1000 CMAP CRISPR Knockout Consensus Signatures
Set type: gene perturbation
Association: gene-gene associations by differential expression of gene A following perturbation of gene B
Measurement: gene expression by L1000 assay

YdjC homolog (bacterial).  (NCBI Entrez Gene Database, 150223)

Increased expression (250):
GAPDH EIF1AY KDM5D TATDN2 RPS4Y1 GNAS DNAJA3 PCLAF TRIM22 MT1E BEX3 ID1 ANO10 WFDC2 LCN2 KRT5 EPHB2 OXTR LGALS13 LSM5 ATP6V0E2 ATP5F1C IFITM3 IFITM1 EMC3
CADM1 PRDX6 BTG3 PRKAR2B PDIA3 DEFB1 F3 PLA2G2A CDC123 OAZ1 AGT RCN2 LSM1 SCGB2A1 CHI3L1 MT2A KANK1 RPP30 COXFA4 CCNG1 SERPINA1 ORM1 BST2 FAM171A1 ANP32E
PITX1 ADH1C TMA7 MT1F B2M ARPC3 ASH2L SLC25A15 ADI1 GGH IFRD2 MAT2B CFI RPL35 MT1HL1 HIGD1A GSTO1 ALB ADK RPL26L1 KRCC1 CGRRF1 UBE2NL SNRPD2 RPL26
APOA2 NDFIP1 SNRNP25 THYN1 SERPINA3 NUCKS1 DHTKD1 YIPF5 S100A2 ODAM BPIFA1 UBB SERF2 SPINK4 RPS5 U2AF1 TXNDC9 ACTB NDUFB1 VBP1 SSR4 EAPP ATP5PD SELENOT HP
CTSB ODC1 SRP14 TDP1 CCNA2 RUVBL1 DYNLT1 CEMIP MSRB2 CLCA1 MRPL39 SET PCYOX1L CHCHD2 ATP10B POLE2 MS4A3 SFRP1 USP9Y RPL29 TTC1 TMT1A TIMM22 OXSM AK2
FOXF1 ADAMTS1 DKK3 AK4 FAM162A GPX1 ZDHHC6 LSM3 ERGIC2 CFB PSMB3 SLC25A3 HLA-B RGS1 ACSL5 CCKBR AMBP NDC1 ADGRE1 SEC13 BTF3P11 TMEM14B HSBP1 ATRAID STXBP6
NPM1 RPP40 PPIB HPX NDUFB5 TIMM17A DMAC2L AHSG RPS27L CBS ADAM19 SELL JCHAIN F12 NMU HACD1 RPS17 CNOT8 SCG5 CD2 APOA1 PSMA6 PTTG1 FMO5 CST3
HBD ENO1 UGT2B28 MDH1 RPL13 PDCD10 CHEK1 TPI1 CD48 KCNF1 MECOM RPA3 MAX C1RL RUBCNL SNUPN HMGN1 CNTN1 SV2A GEMIN2 ARPC5 SULT1B1 MAP3K7CL ARMC8 RAD23B
GCA DAZAP2 DUT PLIN1 CASP8 PPBP PRPF18 MPZL2 TSLIG2 APOB DDX3Y ADIPOQ ATP5F1E APOC3 NOX1 TMED9 STK17A ILK BUD23 IKBKE NUPR1 PRMT2 IL6ST TFPI2 FZD6
ARG1 SLC26A2 RPL35A SIRT3 COPS2 FCMR GLRX3 SPDL1 UQCRQ RPS14P3 CCNC S100A10 ITIH2 TIMM8B NCOA4 SNAP23 TAF7 HSPA14 MT1G PSMB1 PRB1 TSC22D1 COX6A1 RAD54B CD200

Decreased expression (248):
NFATC3, XIC, CTNND1, HOXC6, NEFH, SMC1A, AEBP1, AQP3, IGF2BP3, DDX3X, CYP1B1, MAP7, BGN, GNA11, PALLD, CHGB, BHLHE41, TPD52, DPYSL2, CHST1, AKAP12, PLXNB2, ZNF423, CFD, CYP26B1,
AGR2, TNFAIP2, CXCL5, DAPK1, OPN3, TOX3, IGFBP4, GALC, NID2, KRT7, JAG1, CCN2, PUDP, ADGRF5, EFHD2, LPCAT1, TM4SF20, S100P, OLFML2B, ABCG2, FSCN1, HEPH, CCNG2, PEG10, STS,
JUP, RBM47, MAFB, UBA1, KRT19, GAS1, LIMCH1, WASL, HMGCS1, THY1, EDNRB, CLGN, ISLR, NRCAM, BRD4, TIMM9, KAZN, CDH11, DNMT3A, SEPTIN10, MNT, TMSB15A, MAGEA3, BCL3, CASP10,
SLC1A1, SFRP4, SCGB2A2, ITGB4, CCL13, DCLK1, FCGR2B, INHBB, RIN2, GUCY1A1, LGR4, GAREM1, KDR, ADGRG2, ACTA2, SPINT2, TAX1BP3, NOTCH3, LYPD3, RNF19B, COL14A1, CAV1, ABCG1, BTG1, RAMP1,
YBX3, MXRA5, FRZB, FLT1, ABCC3, ARID1A, TMEM176B, MID1, THSD7A, VPS37B, RGCC, ADCY2, KIAA0930, TCIM, PIP, CAV2, NCOR2, LDB2, ANXA4, DMXL2, CD40, MAF, DUSP5, NELL2, CRISPLD2,
MAZ, RCBTB2, ARHGAP29, NDNF, MFHAS1, SIDT2, NBEA, AGTR1, FAM110B, TIE1, SLC7A7, MARCKS, PEG3, CPT1A, CCDC88A, TPSAB1, ISYNA1, IPO13, NPIPB3, PON3, AHR, SPOCK1, MFAP2, PLA2G7, APOD,
NR2F6, IL1B, FBLN2, PNMA2, HIC2, ACADVL, GPRC5B, LAMA5, PLXND1, OSR2, PLPP3, INSR, ANGPT2, KCTD12, LAMB1, USP9X, PTPN13, IGLL1, PDCD6, GLS, INAVA, MINK1, KDM6A, EFHD1, CLIP2,
VEGFA, H2BC5, SNAP25, HMG20B, PSD3, CTSZ, COL15A1, FAM13A, RRAGD, HOMER3, CILP, RHOF, TRIB3, OSBPL3, PMP22, DNAJC12, PIK3CA, PBX1, PCSK5, DLK1, ASPN, STC2, IGF2R, ELF4, IRS2,
WDR13, GAA, SCUBE2, AFF1, ENPP2, LY75, MYH9, COMP, CD44, ERG, EFNA1, VCAM1, IKZF1, PDK4, LIMK2, CTBP2, RADX, QPCT, NLRP2, GCNT3, OLFML1, SLC17A7, SF3A2, NXN, CARM1,
INA, ANXA10, KDM6B, LRPPRC, TBC1D9, PUF60, ITGA4, PNMA8A, ALDH1A2, NELL1, KIAA0040, ECPAS, PI4KA, RTN2, H1-2, MCM7, SRRM2, GJA1, GLG1, CYP24A1, SPON2, ICAM2, PPFIBP2

Link: https://ncbi.nlm.nih.gov/gene/150223
